# BHLHE40

Organism: Homo sapiens
Source: Harmonizome dataset LINCS L1000 CMAP CRISPR Knockout Consensus Signatures
Set type: gene perturbation
Association: gene-gene associations by differential expression of gene A following perturbation of gene B
Measurement: gene expression by L1000 assay

basic helix-loop-helix family, member e40. This gene encodes a basic helix-loop-helix protein expressed in various tissues. The encoded protein can interact with ARNTL or compete for E-box binding sites in the promoter of PER1 and repress CLOCK/ARNTL's transactivation of PER1. This gene is believed to be involved in the control of circadian rhythm and cell differentiation. [provided by RefSeq, Feb 2014] (NCBI Entrez Gene Database, 8553)

Increased expression (250):
TUBB2B, LSM5, SERPINF1, NRIP1, MATN2, THBS2, SPINK2, IFI6, PHLDA1, GPNMB, GOLGA8A, LGALS3BP, XPO7, HS2ST1, TUBB6, AREG, LRP4, HOPX, CXCL14, PNMA8A, RELN, EGR2, SPRED2, ADGRE5, FEZ1,
ZIC1, DMTF1, TUBB2A, ACTA2, CDKN1B, GREB1, SMYD2, TARBP1, KRT14, EIF5A, MARCKS, PRPF4, HERPUD1, MEIS1, PRNP, BEX1, KLHL9, ID4, SPRY1, PLEKHJ1, KLF6, ASPN, DLK1, KLF4, BAMBI,
COG7, CRABP1, SNX10, PCP4, ID2, QPRT, BTG1, PDLIM2, ALDH5A1, ADCY1, CDH1, GOLGA8H, MUC2, KRT2, GSN, HLA-B, SLC6A15, WFDC1, COL11A1, NPIPB3, HLA-DQA1, MAB21L2, NES, APOD, TCTA,
FABP7, DMD, GTF2H3, GRB7, ZNF721, HDAC9, HLA-F, ATP10B, SERINC5, AHR, PIPOX, OPHN1, KRT1, VSNL1, ACKR3, TAGLN3, DPYSL3, FRZB, IGSF3, RNF125, ELOVL2, HLA-C, A2M, PROM1, ZNF160,
INA, EPS8, CCN2, SLC12A2, CYP1A1, ARID4A, TFRC, CADM1, MAF, MGP, TIA1, ASCL1, EGR1, MARCKSL1, SLC75A1, PIGP, PTPRZ1, GPX2, SPARC, NEFM, HEY1, ARPC3, PLXNA1, PDLIM3, FERMT1,
NHS, CHRDL1, SORBS3, PTHLH, DEGS1, SOD3, SORL1, DMBT1, ATP5F1E, ADAT1, PLS3, ACTG2, TTC39A, CHN2, TBX2, JAG1, MYO1B, SCAND1, SYBU, SMS, BPIFA1, HOXB6, NPEPL1, S100B, HSD17B7,
SPAG16, VEGFA, C7, CMAHP, HSPA8, MOK, MCAM, FOSB, TMT1A, HS3ST2, SFRP4, ZNF611, IGF1, NSG1, SCD5, UCHL1, TBXA2R, IL17RB, SOX10, TSPAN7, BEX3, EIF2S3, TCF7, TNS3, LGALS3,
HLA-G, SC5D, TENT5A, LORICRIN, AGPAT5, RNF43, MX2, SCN3A, SEMA5A, TMEM255A, LIMA1, PTGER4, MMP3, COLEC11, THBS4, RPL36, PCSK1N, HTRA1, TAOK1, MPPED2, GPX7, GGH, MT1F, ELAVL4, CAB39,
HSP90B2P, RBBP4, PRPH, MT1E, GAS1, KCNJ16, MT1X, RNF144A, NIPSNAP2, MMP1, SGCE, LPAR6, HAUS2, STMN2, ETS1, SLC7A6, DHFR, ADGRG6, NUTF2, SV2A, ERLIN2, RGS5, VCAN, LYPLA1, NRN1,
MX1, MXRA8, ANXA9, MT2A, PKP1, H1-2, RUBCNL, ANKS1A, RFNG, GPR143, NOP56, DLX2, SNX7, TSC22D1, MB, DUSP11, FNTA, CYP1A2, LRRN3, MXRA7, LYRM2, SPATA20, DCX, ID3, FBXW12

Decreased expression (250):
EXT1, LTF, FIS1, NNMT, GPRC5A, S100P, GATM, CLU, EMX2, MALL, NELL1, KRT7, HP, SPINK1, S100A2, GSTA1, LOX, CEP55, TBL1X, RNASE1, SLPI, MAPK9, CRISP3, PPP1R3C, FKBP11,
ALDH1A1, H1-0, GNG11, DAPK1, GALNT3, UBR7, KIF20A, HMGCS2, PLAAT3, MNDA, PODXL, PAPSS1, DHRS2, PAK1, SPTAN1, HSPA1A, CXCL13, TULP4, STXBP2, CDKN3, ENPP4, PIP4K2A, SULT1C2, MCTP1, TCIM,
ALDH3A1, NRGN, PPP3CA, TACSTD2, ALDH2, ANXA10, IMPA2, GBA1LP, S100A4, MAL, IL15, SCD, JADE2, PITX3, EIF1AY, GPR88, NPRL2, SSX1, ANXA3, GLIPR1, CSRP3, SERPINB9, APLP1, TGM2, KRT19,
ZHX2, GPR37, ARPP19, NUSAP1, OGFRL1, HMG20B, AHNAK2, ANO3, MELK, HSPA2, SCEL, YME1L1, NTRK2, TBC1D8, DEPTOR, ASNS, BLVRB, FYN, MEST, PENK, CA12, PPARG, MAP4K4, ENPP2, ACTN1,
GHITM, ALOX5, FOLR1, PRKCA, PAX5, EMC3, WAPL, CEACAM8, CNPY3, MEF2A, FBN2, GCA, PDP1, RHOF, CDKN2C, MS4A3, C1S, ARNT2, SLC7A11, PPM1A, RCOR1, HACD3, FBLN5, GPX1, ALDH6A1,
MCM5, NHERF1, SH3BP4, CAV2, PON3, GALNT10, S100A9, SORBS2, SLC7A1, PFKL, NMT2, CDCA4, ARID4B, KDELR3, GRIA2, RFTN1, ARPP21, CD55, EFEMP1, HMGN5, CDC42BPB, TUBA4A, ANG, CPA3, DHCR24,
SHTN1, ARHGDIB, AKR1B10, ALDH3B2, KCNN3, SMG7, PRKACB, PDGFC, YTHDC1, TCN1, SAMSN1, REEP5, CPB1, ENC1, PRC1, ANGPTL4, MSH6, PRKCB, BMP2, AXL, LRBA, SSBP2, EFCAB11, ELL2, GCLM,
DLGAP5, UAP1, LYST, RAB20, ALDH3A2, IGFBP4, TFPI2, PLXNC1, G6PD, CENPE, CANT1, AKR1C3, IQGAP2, CD44, AGR2, MEX3D, ARID1A, PMP22, CLEC5A, MYRF, JADE1, LIMCH1, SEC16A, GFPT2, GULP1,
TBC1D9, RXRA, SYNE3, GLUL, COQ8A, CDC20, CDK14, PTER, PDE10A, ZDHHC6, SLC1A1, DAB2, RHOB, MARCHF8, DUSP5, CGRRF1, AZGP1, WIF1, NKX3-1, PPP1R1A, FLNB, AAMDC, DDX41, NSFL1C, MGAM,
RBX1, MNAT1, TMSB15A, ORM1, AP2M1, MAMLD1, PIAS1, KCTD5, ZNF395, FTL, MRPS2, WASF1, DCLK1, MAP3K5, MECOM, CKS2, CD74, CYB5A, CD22, DSE, RAF1, MAPK13, SAV1, TPM1, GALNT1

Link: https://ncbi.nlm.nih.gov/gene/8553
